CPC017 HEPG2 6H-mrs 1334-10.0
Homo sapiens, Enrichr library LINCS L1000 Chem Pert

Set type: genes differentially expressed after treatment with a drug or compound
Resource: https://clue.io/

Up-regulated or higher (89):
INPP5K, ITGB1BP1, NUP214, CCHCR1, AAK1, RBMX, CASP1, SEC22B, PDE6G, ASB4, MAB21L1, ESR1, MARS1, CYP2R1, FOXJ3, IL16, PRLH, ANKRA2, PTBP2, FNDC3A, PNLIPRP2, IKBKB, ITGA10, FPGS, PYGL,
CTTN, WWC2, NOAZFP, DYNLT3, YME1L1, CAPZA2, CDADC1, PGAM1, CYLD, ADRB2, KBTBD2, BIRC5, CD86, BET1, PWP1, TANC2, PTMA, ITGB3, PRKCI, EXOSC4, TALDO1, ANO1, HOXB8, ABCA6, AP1M2,
EHBP1, PMP22, MTOR, BRD3OS, WASHC3, INF2, PMPCA, OGT, HLTF, ATN1, ADAM10, PTPN21, EPS8, CFAP68, APOE, BCL7A, KRT31, CD40, NR2F6, IL13RA1, RPAIN, KCNF1, ABCA1, TBC1D9, SASH3,
SIGLEC8, ST3GAL6, PRR16, RETSAT, ANKRD26, L1CAM, ATP5PO, SPICE1, NPBWR2, GPRASP3, AAMDC, ARHGAP28, CCR1, NUFIP1

Down-regulated or lower (32):
- RPL39L (ribosomal protein L39 like)
- CYSLTR2 (cysteinyl leukotriene receptor 2)
- EIF3A (eukaryotic translation initiation factor 3 subunit A)
- ICAM1 (intercellular adhesion molecule 1)
- CACYBP (calcyclin binding protein)
- CNTNAP1 (contactin associated protein 1)
- AKTIP (AKT interacting protein)
- TNFRSF4 (TNF receptor superfamily member 4)
- SIRT3 (sirtuin 3)
- BEX4 (brain expressed X-linked 4)
- CRISP3 (cysteine rich secretory protein 3)
- ATXN7L1 (ataxin 7 like 1)
- RPL31 (ribosomal protein L31)
- NRP2 (neuropilin 2)
- TMEM267 (transmembrane protein 267)
- IFT81 (intraflagellar transport 81)
- PPIL2 (peptidylprolyl isomerase like 2)
- ABCA2 (ATP binding cassette subfamily A member 2)
- BABAM2 (BRISC and BRCA1 A complex member 2)
- DRD1 (dopamine receptor D1)
- CEACAM5 (CEA cell adhesion molecule 5)
- ATP2B1 (ATPase plasma membrane Ca2+ transporting 1)
- ARF1 (ARF GTPase 1)
- PDE4DIP (phosphodiesterase 4D interacting protein)
- DCTN5 (dynactin subunit 5)
- NRSN2 (neurensin 2)
- CAMSAP2 (calmodulin regulated spectrin associated protein family member 2)
- KCNJ5 (potassium inwardly rectifying channel subfamily J member 5)
- AGRN (agrin)
- DYNC2LI1 (dynein cytoplasmic 2 light intermediate chain 1)
- ZC3H7B (zinc finger CCCH-type containing 7B)
- RMC1 (regulator of MON1-CCZ1)
